# bacampicillin-1337

Organism: Homo sapiens
Source: Harmonizome dataset CMAP Signatures of Differentially Expressed Genes for Small Molecules
Set type: small molecule perturbation
Association: gene-small molecule associations by differential expression of gene following small molecule perturbation
Measurement: gene expression by microarray

Increased expression (100):
ABAT, AP5Z1, APBB1IP, ARL3, ATOSB, ATP7A, ATPAF2, B3GAT3, BRF1, C1orf159, CDCP1, CDR2L, CELF1, CELP, CEP250, CFAP410, CFP, CLCN4, CLDN7, COPA, COPE, CPNE3, CRIP1, DNAJA4, DNMT3A,
ENTPD4, EPAS1, EPS8L1, GAMT, GARRE1, GDPD5, GLP1R, GNA11, GPSM3, GSTZ1, H1-6, H2AC14, HOXB6, ICAM5, IFIT3, IL11, KCNA3, KCNS1, KCTD2, KIF3C, LAIR2, LAMP1, LDB1, LINC00260, LPAR1,
LPAR2, LRP6, LRRC1, MAP4, MDM2, MED25, MOB3B, MRTFB, MZT2B, NUMA1, OGG1, PEX6, PIGZ, PIK3C3, PLSCR1, PLSCR3, PML, PRLH, RABGAP1L, RASAL1, RMND5B, RPAP2, RUSC2, SCAMP4, SEC14L1,
SELPLG, SEMA3F, SERPINE2, SETD1A, SIGLEC7, SIPA1L3, SLC25A4, SLC67A1-AS, SMIM7, SMYD2, SNAPC2, ST7, ST8SIA5, TAB1, TAF6L, TBC1D30, TEX261, TK2, TMEM161A, UBOX5, USF2, ZBTB43, ZNF43, ZNF783, ZNF862

Decreased expression (95):
- ABHD17B (abhydrolase domain containing 17B, depalmitoylase)
- ACTR3B (actin related protein 3B)
- ADORA3 (adenosine A3 receptor)
- ALPK1 (alpha kinase 1)
- ANKFY1 (ankyrin repeat and FYVE domain containing 1)
- ANKHD1 (ankyrin repeat and KH domain containing 1)
- AP5S1 (adaptor related protein complex 5 subunit sigma 1)
- ATAD3A (ATPase family AAA domain containing 3A)
- ATP6V0E2 (ATPase H+ transporting V0 subunit e2)
- B4GALT2 (beta-1,4-galactosyltransferase 2)
- BBS7 (Bardet-Biedl syndrome 7)
- BTBD18 (BTB domain containing 18)
- C6orf47 (chromosome 6 open reading frame 47)
- CBY1 (chibby 1, beta catenin antagonist)
- CCNJ (cyclin J)
- CGREF1 (cell growth regulator with EF-hand domain 1)
- CHST12 (carbohydrate sulfotransferase 12)
- CHST2 (carbohydrate sulfotransferase 2)
- CLN6 (CLN6 transmembrane ER protein)
- COG4 (component of oligomeric golgi complex 4)
- CWF19L1 (CWF19 like cell cycle control factor 1)
- CYP2R1 (cytochrome P450 family 2 subfamily R member 1)
- DDX43 (DEAD-box helicase 43)
- DDX54 (DEAD-box helicase 54)
- DHRS9 (dehydrogenase/reductase 9)
- DHX35 (DEAH-box helicase 35)
- DNA2 (DNA replication helicase/nuclease 2)
- DNMT3B (DNA methyltransferase 3 beta)
- DTX4 (deltex E3 ubiquitin ligase 4)
- DVL1 (dishevelled segment polarity protein 1)
- DYNC2H1 (dynein cytoplasmic 2 heavy chain 1)
- EEF1A2 (eukaryotic translation elongation factor 1 alpha 2)
- ELP6 (elongator acetyltransferase complex subunit 6)
- EML4 (EMAP like 4)
- EMSY (EMSY transcriptional repressor, BRCA2 interacting)
- ENTPD6 (ectonucleoside triphosphate diphosphohydrolase 6)
- ETV4 (ETS variant transcription factor 4)
- FAAP100 (FA core complex associated protein 100)
- FAAP24 (FA core complex associated protein 24)
- FAM86B1 (family with sequence similarity 86 member B1 (gene/pseudogene))
- FCHSD2 (FCH and double SH3 domains 2)
- FOSL1 (FOS like 1, AP-1 transcription factor subunit)
- GJA1 (gap junction protein alpha 1)
- GNA13 (G protein subunit alpha 13)
- GTF3C5 (general transcription factor IIIC subunit 5)
- GUF1 (GTP binding elongation factor GUF1)
- HERC6 (HECT and RLD domain containing E3 ubiquitin protein ligase family member 6)
- IMPDH1 (inosine monophosphate dehydrogenase 1)
- INTS14 (integrator complex subunit 14)
- JADE3 (jade family PHD finger 3)
- LIMD2 (LIM domain containing 2)
- LRRK1 (leucine rich repeat kinase 1)
- MACO1 (macoilin 1)
- MBTD1 (mbt domain containing 1)
- MDM4 (MDM4 regulator of p53)
- MRPL4 (mitochondrial ribosomal protein L4)
- NAA80 (N-alpha-acetyltransferase 80, NatH catalytic subunit)
- NABP2 (nucleic acid binding protein 2)
- NPIPB3 (nuclear pore complex interacting protein family member B3)
- NR1H3 (nuclear receptor subfamily 1 group H member 3)
- NUDT6 (nudix hydrolase 6)
- PCOLCE2 (procollagen C-endopeptidase enhancer 2)
- PMM1 (phosphomannomutase 1)
- POLR1F (RNA polymerase I subunit F)
- PPDPF (pancreatic progenitor cell differentiation and proliferation factor)
- PTCD1 (pentatricopeptide repeat domain 1)
- PTDSS2 (phosphatidylserine synthase 2)
- RFNG (RFNG O-fucosylpeptide 3-beta-N-acetylglucosaminyltransferase)
- RPS6KB2 (ribosomal protein S6 kinase B2)
- RRP1 (ribosomal RNA processing 1)
- RSAD1 (radical S-adenosyl methionine domain containing 1)
- SALL2 (spalt like transcription factor 2)
- SIDT1 (SID1 transmembrane family member 1)
- SLC15A3 (solute carrier family 15 member 3)
- SLC25A22 (solute carrier family 25 member 22)
- SLC25A40 (solute carrier family 25 member 40)
- STEEP1 (STING1 ER exit protein 1)
- TASP1 (taspase 1)
- TBC1D17 (TBC1 domain family member 17)
- TET3 (tet methylcytosine dioxygenase 3)
- TGFBRAP1 (transforming growth factor beta receptor associated protein 1)
- THBS3 (thrombospondin 3)
- THEM6 (thioesterase superfamily member 6)
- TMEM134 (transmembrane protein 134)
- TMEM177 (transmembrane protein 177)
- TRIM26 (tripartite motif containing 26)
- TYW2 (tRNA wybutosine-synthesizing protein 2)
- UGGT1 (UDP-glucose glycoprotein glucosyltransferase 1)
- VASH1 (vasohibin 1)
- WT1-AS (WT1 antisense RNA)
- XAF1 (XIAP associated factor 1)
- ZBTB6 (zinc finger and BTB domain containing 6)
- ZNF552 (zinc finger protein 552)
- ZNF573 (zinc finger protein 573)
- ZNF665 (zinc finger protein 665)
